Organism: Homo sapiens
Source: Harmonizome dataset CM4AI KOLF21J CRISPRi Gene Perturbation Atlas
Set type: gene perturbation
Association: gene-gene perturbation associations by differential expression of gene A following perturbation of gene B
Measurement: gene expression by RNA-seq

Increased expression (184):
C22orf42 TNFSF10 GCSAM LRRD1 P2RY2 TPPP AVPR1B TMPRSS12 ABCG5 SLC46A3 GJC2 MEIG1 SPINT4 R3HDML ZNF831 OR2J2 SKOR2 PERM1 GJB3 RRAD CASP4 UPB1 PGBDF NANOS3 IGFL2
SLC26A9 SLC25A41 KCNJ5 OLIG1 FAM216B HRG SMCO1 FAM9B HIC1 KCNU1 SPACA5 PRDM12 TAS2R19 MISP SPDYE11 MS4A15 C9orf152 C3orf22 FBLN7 TCAF2 PARP3 NYAP2 LRRC71 LRRC72 KRABD1
SMCP CCDC42 IMPG1 TSPAN8 TMEM40 TMIGD1 STMN4 OTOS SULT1B1 FAM237B SMIM35 SRARP LY6S-AS1 CIMIP2B TIMD4 SAA1 CD274 TPBGL CFHR3 PDILT CYP26C1 PCDHA8 OAS2 C5orf52 ZBTB16
MAG PTP4A1 C10orf67 UROC1 MIP C1QL2 C1QTNF8 CCR8 ACKR5 ALDH3B2 LRRC46 MAGEA2B TBX2 EBF3 MBOAT2 GML HGFAC OR3A3 SCGB1A1 PTPN20 PRSS57 MC5R BRDT EPGN CYP26B1
TDRD10 SLC6A17 POU2AF1 ITGAX GOLGA6A KLHL41 TAS2R50 CDHR5 ARR3 AQP8 MCCD1 CERKL NUTM2D SCN3A TGM7 TMEM156 KCNA5 FCAR GPRC6A ERICH6B GBX2 ABCD2 MB NYX WDR26
PATE2 GH1 CARNS1 OTOP2 ITGBL1 NR2E1 ACSBG2 ZC3HAV1L CRTC1 MAP3K11 USPL1 KIF20B RIF1 NRIP3 ABCD4 DPP6 EDA RNASEH2C NDUFAF1 EBI3 MYBPHL ENDOU OAZ3 TMEM238L AQP3
ZNF830 TMEM88 BAHCC1 OXER1 DPY19L1 UBL7 GREB1L MOAP1 BDNF ZNF649 CACNA1D XYLT1 PADI4 RPS23 CEP131 SYN2 EIF6 ARFGEF3 LLPH ZNF761 NUCB2 ADH6 OPRM1 AOC3 CCDC92
PI15 HEY2 XPC PAAF1 SLC68A1 RAPGEF1 VPS37A NINL GALNT3

Decreased expression (82):
LOXHD1, ANXA1, FOXJ1, MMP19, CHADL, PDE6B, RSPH6A, XK, TMPRSS15, PCDHB4, EYS, SLC25A45, MTTP, EMCN, SLC22A13, B3GNT3, MYCT1, GUCY2D, IZUMO1, ACTL8, LGSN, GNGT2, SPATS1, DDC, SERPINB8,
INCA1, SCNN1D, SLC17A8, UBE2M, BTK, ARL5C, SLC24A5, PCDHB12, CDC20B, IL21R, LEF1, HSD17B1, OAF, WSCD2, NME4, ADAMTSL2, CATSPER2, ABCE1, RPL9, ARSI, CYP4V2, GALT, CCDC86, SOCS3, TRAF3IP2,
PEA15, CHKB, ARHGEF10L, CCNH, PTPRR, PLGLB1, C17orf113, KCNRG, ENPEP, RSPH1, GPR22, GRM2, CFAP100, FADS3, ANKZF1, LAMA2, TM6SF2, ADAMTS12, POLR2E, LRRTM2, MISP3, SPARC, DMWD, B4GALT7, COL5A1,
FBXL19, GPX4, SESN2, BOK, LINGO1, ADAM11, PRR14

Gene set: NKX2-4
